LJP009 PC3 24H-KIN001-055-3.33
Homo sapiens, Enrichr library LINCS L1000 Chem Pert

Set type: genes differentially expressed after treatment with a drug or compound
Resource: https://clue.io/

Up-regulated or higher (30):
- DDX3Y (DEAD-box helicase 3 Y-linked)
- GALNT12 (polypeptide N-acetylgalactosaminyltransferase 12)
- DEPTOR (DEP domain containing MTOR interacting protein)
- GDF15 (growth differentiation factor 15)
- BCAS1 (brain enriched myelin associated protein 1)
- TFF3 (trefoil factor 3)
- AGTR1 (angiotensin II receptor type 1)
- INPP5F (inositol polyphosphate-5-phosphatase F)
- TXNIP (thioredoxin interacting protein)
- HBB (hemoglobin subunit beta)
- EIF1AY (eukaryotic translation initiation factor 1A Y-linked)
- SLC1A1 (solute carrier family 1 member 1)
- PTGES (prostaglandin E synthase)
- TCN1 (transcobalamin 1)
- KDM5D (lysine demethylase 5D)
- MTSS1 (MTSS I-BAR domain containing 1)
- IL2RG (interleukin 2 receptor subunit gamma)
- MMP9 (matrix metallopeptidase 9)
- S100B (S100 calcium binding protein B)
- HLA-DMA (major histocompatibility complex, class II, DM alpha)
- AOC1 (amine oxidase copper containing 1)
- MUC5B (mucin 5B, oligomeric mucus/gel-forming)
- CCN2 (cellular communication network factor 2)
- ALDH1A1 (aldehyde dehydrogenase 1 family member A1)
- CXCL8 (C-X-C motif chemokine ligand 8)
- EGR1 (early growth response 1)
- LGALS8 (galectin 8)
- CDKN1A (cyclin dependent kinase inhibitor 1A)
- FOLR1 (folate receptor alpha)
- EIF5A (eukaryotic translation initiation factor 5A)

Down-regulated or lower (33):
ADAM9, ANXA1, AUTS2, CD36, CTSZ, CX3CR1, CXADR, CXCL14, FOXG1, GEM, GOLT1B, HAT1, IGKC, IGL, IPO13, LOXL1, MMP7, NFIB, PEA15, PLPBP, PLS3, POLG2, RGS5, RND3, SCGB2A1,
SCGB2A2, SEMA3C, TACSTD2, THBS2, VCAN, XIST, ZNF395, ZW10
